Silenced gene: CALCOCO1
Species: Homo sapiens
Database: CM4AI KOLF21J CRISPRi Gene Perturbation Atlas, Harmonizome

Up-regulated genes (192):
RBP4, GPR151, SLC30A2, C17orf113, DRC7, LRRC8C, SLC22A10, AKR7A3, SNTN, PCDHB11, SERPINI2, SMIM14, LRRC66, DNAJC5G, CYB5R2, CCNY, MEFV, ZSCAN5A, FUT6, AKT1S1, ERICH6B, WNK4, SCX, CLDN9, TBC1D31,
HRCT1, C4orf17, SLC22A16, MDFIC2, HJURP, CAPS, RPA4, C5orf52, ZNF700, DRD2, GFI1, LEFTY1, SMIM9, UGT1A9, SFMBT1, PLA2G10, SMIM40, C17orf78, ATP8A1, BNC1, PCDHGB3, OR2K2, FAM9B, DUOX1, CAMK2B,
HBA2, GJD2, TLR4, GATA6, BTG2, USH1G, SPINK1, SMIM35, DQX1, DCBLD2, NLRP5, LCOR, HTR3E, ATP2B3, ZNF679, CCDC92B, C1orf87, MAP3K19, LOC124901449, RAI2, AGTPBP1, CLDN22, HAND1, HK3, ZAR1L,
OOSP3, CCDC177, KHDC3L, PCDHGA12, LVRN, FGF7, FOXG1, C20orf144, CCDC190, GSTT2B, RAP2B, H4C14, ADGRD2, GARIN6, PCDHGB4, PAXIP1, SPATA1, LAMB3, TMX4, UBXN10, GOLGA6A, ERICH6, SERPINE3, SPHK1, CABP1,
POLD2, ANKRD55, SSC5D, TBATA, VCX, OR10AG1, ANKRD30A, LRRC10B, ZCCHC4, GUSB, LDB3, ACVRL1, CNOT6, HIGD1C, COLEC10, GJC2, C4BPA, XRCC2, SNRNP48, GLB1L, NTN5, ZNF92, MS4A8, PTPN22, PTGER3,
PRSS35, PLET1, TECTB, APLNR, MYL4, CD5L, FAM167A, GRIN3B, TIPE3, CGA, LMNTD1, PIK3C2A, NPY2R, PNMA6F, DOK7, DEFB130A, KLRG1, SMLR1, SCN2B, TAOK1, RAB12, DAB1, SEC62, C6orf118, KLK6,
FEM1C, ITGBL1, GNG13, NXPE4, CIMIP4, ZNF777, IFNL4, NPIPA3, GPR22, OR52K1, TNFSF4, KCNJ9, ANKRD34A, CASKIN1, TUBB8B, ETV3L, OR11G2, TEKT2, MISP, RAB7B, TRAPPC11, MMP12, PNLIPRP1, BIRC3, LIX1,
FNIP1, SERPINE2, CMPK2, APLN, HEXA, IRX5, CHCT1, ICAM2, SLC25A31, DHPS, TLR5, LMTK2, JAML, YIPF7, PLAAT4, HGD, CMTM1
